# AB-07-WP43_1uM

Organism: Homo sapiens
Source: Harmonizome dataset NIBR DRUG-seq U2OS MoA Box Gene Expression Profiles
Set type: drug perturbation
Association: gene-drug perturbation associations by differential expression of gene following drug perturbation
Measurement: gene expression by RNA-seq

Dose=1uM, Cidoxepin, Histamine H1 Receptor Antagonists;5-HT Reuptake Inhibitors;Histamine H2 Receptor Antagonists;Norepinephrine Reuptake Inhibitors targeting HRH1 (Novartis, 667468)

Increased expression (2):
MYL6 GPX4

Link: https://pubchem.ncbi.nlm.nih.gov/compound/667468
